Organism: Mus musculus
Source: Enrichr library RummaGEO DrugPerturbations 2025
Set type: genes differentially expressed after treatment with a drug or compound
Resource: https://rummageo.com/

Up-regulated or higher (633):
Ptgfrn, Pld3, Tpm4, Il1rn, Pak6, Pkm, Tnip1, Tbx1, S100a6, Obsl1, Ildr1, Cuedc1, Adam8, Hcls1, Edn1, Sytl2, S100a11, Mtss2, Dzip1l, Nav3, Bgn, Pparg, Cxcl14, Plxdc2, Stc1,
Pdlim1, Pls1, Dpysl4, Map3k14, Pth1r, Nfkb2, Ptprs, Plekho1, Abcb1b, Brinp3, Scn7a, Plau, Tox2, Clic1, Sorbs2, Bcam, Sox4, Jpt1, Cd34, Epsti1, Armcx2, Prom1, Pdcd1, Cygb, Atp10a,
Cx3cl1, Ifngr1, Dnmt1, Ddr1, Bicdl2, Erln, Arhgef17, Pof1b, Vgll3, Wtip, Syk, Fes, Clstn1, Ptpro, Ntrk2, Ddit4l, Gpm6a, Cd63, Sparc, Ptk7, Ralgds, Vash2, Cpxm1, Runx3, Cldn11,
Lgi2, Egflam, Ctnnd2, Mgp, Anxa3, Cep295nl, Timp1, Vim, Vcpkmt, Cd9, Flna, Cyp1b1, KIAA1755, Pnma8b, Gabrb3, Itgbl1, Slco3a1, Apbb1, Dtx1, Myof, Col6a1, Spire2, Fgfr1, Clmp, Chrnb1,
Vsig10, Art4, Neurl3, Itgb6, Col5a1, Ift122, Tox3, Adamts16, Card10, Pfkp, Fkbp10, Cdsn, Hr, Haus8, Cacnb3, Septin4, Chst12, Evi2b, Sh3pxd2b, Lamb1, Prom2, Ccr2, Gipc2, Cdkn2c, Tagln2,
Lum, Dbn1, Dnm1, Brd8, Phldb1, Map4k4, Creb5, Ptchd1, MMP23B, Cyba, Wnt10a, Hdac7, Tmem43, Tmem150c, Anxa2, Anxa13, Tmem45a, Hp, Tmc5, Igsf10, Isyna1, Nlgn2, Nipal2, Dpysl3, Hnf1b,
Ckb, Csf1, Zbtb46, Tmem130, Frem1, Enkur, Lpcat2, Ptp4a3, Cfap69, C1qtnf6, Cotl1, Ablim1, Fbn1, Olfml3, Pmepa1, Ehf, Ppfia4, Galns, Mfge8, Ikbip, Sh3bp1, Lgals3, Rad51ap1, Cd24a, Evc,
Mcl1, Kcnk1, Ubd, Slc7a4, Slamf9, Ms4a7, Syngr1, Dcn, Mcf2l, Lamtor2, Nfkbie, Acot9, Slc5a1, Flnc, Cdc25b, Dynll1, Inpp5j, Loxl1, Crtap, Scg3, Orai2, Kcnn4, Trim46, Kifc3, Krt18,
Lbh, Arrdc1, Slc4a3, Shc2, Otulinl, Ltbp1, P3h4, Arpc1b, Sting1, Fxyd3, Galnt3, Spon1, Anxa5, Col5a2, Ifnlr1, Dagla, Smoc2, Sirpa, Tgfbi, Myo1f, Timp2, Grb10, Gpx3, Thbs2, Pld1,
Rragd, Itih5, Madcam1, Emilin1, Pdgfc, Cbx6, Frzb, Marcks, Serpinh1, Ddah2, Tent5b, St14, Grhl2, Adamts5, Pitpnm3, Slc35f1, Mark2, Tmem74b, Sptan1, Nebl, Itga8, Arl6ip5, Eps8l3, Capg, Tmsb10,
Trerf1, F2rl1, Tuft1, Htra1, Lcp2, Fbln5, Actb, Icam1, Zfp462, Kif22, Trpm4, Syt7, Sema3c, Fbln7, Marveld3, Sema4d, Ecscr, Sack1a, Col6a3, Ckap2l, Plcb2, Scara3, Aebp1, Aldh1a2, Nckap5l,
Emp1, Tuba1a, Psmd8, Slit2, Krt8, Gdf6, Adam15, HLA-DQA1, Tspan13, Tmem176a, Lat2, Plod2, Cadm1, Clcf1, Krt7, App, Rap1gap2, Adamts10, Rgs2, Phlda3, Myo18b, Foxj1, Scube1, Map1s, Thoc6,
Ehd2, Ccdc80, Spp1, Slc1a4, Coro1a, Myl12b, Cnn2, Lgals2, Sestd1, Arvcf, Ccnd2, Ppp2r2c, Scube3, Pkhd1, Scg2, Gnai2, Itgb5, Cacna2d1, Mycbpap, Ctsk, Capsl, Mmp2, Elapor1, Ptpn13, Mark1,
Tmsb4x, Unc5b, Cdh3, Itgax, Mier2, Arhgap22, Glis2, Vtcn1, Mtcl1, Nupr1, Tm4sf19, Ndc80, Src, Vars1, Ncoa7, Ppp1r14b, Arhgap27, Ngf, Sulf1, Sinhcaf, Cyrib, Cd2ap, Sgcb, Esrp1, Fsd1l,
Cxcl16, Olfml2a, Vstm4, Stk32c, Smtn, Myadm, Sphk1, Enah, Mbp, Pdgfrb, Foxp4, Rasal1, Dapp1, Cib3, Tnfsf9, Plaur, Hunk, Fndc5, Anxa1, Muc1, P3h3, Eml1, Fstl4, Itga3, Efemp2,
Palm, Ciita, Wnk2, Bok, Ssc5d, Lama5, Tbc1d9, Filip1l, Ccdc194, Cfap44, Atf3, Pkia, Gpc2, Card9, Gmip, Btg3, Dpt, Plekha2, Gpat2, Spock3, Ugt8a, Adcy7, Trpv2, Plet1, Pcolce,
Ptprc, Itga6, Sparcl1, Tcf21, Gpr153, Col16a1, Rhoj, Mrc2, Gpr83, Fbln2, Pamr1, Kctd17, Ano5, Ccdc88c, Pbxip1, Bicc1, Vsig8, Nedd9, Itga2, Wnt7a, Sh3bp4, Itpr3, Col8a1, Itgb8, Col1a2,
Ace, Nck2, Unc5a, Plp2, Ift57, Elovl7, Adamtsl2, Tpd52, Pdgfb, Ccl20, Susd2, Svep1, Fermt1, Meox1, Cep192, Spry1, Igfbp7, Pygo1, Folh1, Dync2li1, Gars1, Zfp532, Cd74, Eif4e3, Marcksl1,
Ahnak, Ap1m2, Fstl1, Hkdc1, Efemp1, Slc44a4, Gngt2, Ajap1, Fstl3, Ccdc120, Gsn, Slc52a3, Pdgfd, Plat, Angpt1, Robo2, Ppard, Cfap276, Sema5a, Ppp1r18, Ret, Mmp7, Trim47, Prkcd, Hells,
Fkbp6, Sfxn3, Mob3a, Amz1, Arhgef10, Sult4a1, Spry2, Fam3d, Emp3, Syt12, Col3a1, Esyt1, Micall2, Unc13d, Slc2a10, Tmem132a, Snx24, Leprotl1, Ccl22, C1qtnf5, Tes, Sox9, Spink1, Ankrd6, Epdr1,
Ccdc3, Ccr7, Pdgfra, Ltbp3, Ggt5, Zc2hc1a, H3c1, Ttc9, Epb41l4a, Nod2, Myh10, Tlcd5, Osgin2, Rcn3, KIAA1217, Dtx3, Gask1b, Ajuba, Plekhg2, Lhfpl1, Parp8, Fgd2, Glis3, Mxra8, Tnfaip8,
Cstb, Dcdc2a, Adamts2, Ptges, Mdk, Bub1b, Tmem176b, Guca2b, Loxl3, Npdc1, Ezr, Rbm24, Lpl, Gucy1a1, Tgfb2, Rgs11, Kcne3, Ppic, Spsb1, Adamts9, Sccpdh, Fblim1, Ptch2, Cavin1, Arhgef2,
Lsp1, Rab27b, Map3k1, Abcc5, Numbl, Lrrc55, Ddx41, Cx3cr1, Fxyd5, Vasp, Rhpn1, Veph1, Col1a1, Pkmyt1, Cldn7, Crispld2, Stk10, Epcam, Rarb, Bclaf3, Afap1, Lix1l, Gpx7, Eid1, Clip2,
Emp2, Adgrg1, Slc7a1, Trim71, Col4a5, Itgb7, Abr, Far1, Saxo6, Jag1, Islr, Creb3l1, Syt5, Kif2c, Colec11, Tbx20, Selplg, Cyth4, Ankrd44, Ccdc88b, Rab7b, Rbp1, Ptpn6, Pou6f1, Mfap4,
Spint1, Kdelr3, Slc13a3, Dmpk, Rgs19, Iqgap3, Map4k1, Mvp, Glipr2, Hsh2d, Twf2, S1pr2, Samd10, Entpd2, B4galt6, Tspo2, Usp43, Tigit, Relb, Fchsd1, Pawr, Gabrp, Cytip, Itgb4, Ca2,
Fam111a, Rbms3, Fmod, Slc25a4, Lox, Mapk13, Col6a2, Pak3

Down-regulated or lower (278):
Abat, Abcf3, Acad11, Acadsb, Aco2, Acsm3, Adk, Ak3, Ak4, Aldh6a1, Aldh8a1, Alx1, Apom, Arih2, Armh2, Aspg, Atg3, Atg9a, Atp2b2, Atp5f1a, Atp6v1d, Awat2, Bag4, Bfar, Bmp10,
Bod1, Brap, Bscl2, C1rl, Ca5a, Cables2, Ca3, Ccdc47, Cdadc1, Cdc37l1, Cdip1, Cdk16, Cdk18, Cebpa, Cep85l, Cept1, Cerkl, Chchd3, Chp1, Chpt1, Chrnb2, Chuk, Cipc, Clec4g, Clybl,
Cog4, Coq5, Crls1, Cyp46a1, Dcaf10, Ddhd2, Ddi2, Desi1, Dffa, Dgat2, Dgcr2, Dhdh, Dnaja3, Dnajb6, Dnajc11, Dnajc21, Dnajc28, Dpyd, Dym, Ebag9, Ebpl, Ece1, Egln2, Ehmt1, Ei24,
Eif4ebp2, Enpep, Epn1, Erich3, Etfrf1, F9, Fastkd1, Fbp1, Fbxo31, Foxp2, G0s2, Galm, Gatc, Gcdh, Ghrl, Gid8, Glo1, Gm2a, Gne, Gnpda1, Got2, Gpat4, Gpbp1l1, Grm8, Grpel1,
Grsf1, Gsk3a, Gstz1, Gtf2h1, Hacl1, Hao1, Hbs1l, Helb, Hibch, Hmgcl, Homer2, Hopx, Hsd11b1, Hspb6, Hykk, Idh3a, Ido2, Il1rap, Isca1, Iws1, Kansl3, Kcmf1, Kmo, Kyat1, L2hgdh,
Lactb, Lamp2, Larp1b, Ldah, Lin52, Lrp3, Lypla1, Lyst, Lzts3, Maip1, Man1a, Maob, Map1lc3b, Marco, Mavs, Mbl2, Mettl8, Mmd, Mtfp1, Mul1, N4bp2, Naa16, Naa60, Nanp, Nbr1,
Ndufaf4, Necap1, Nipsnap1, Nlrp12, Ntrk1, Nucb1, Nxt2, Ociad2, Osbpl1a, Oxld1, P2ry4, Pank1, Pck1, Pcmtd1, Pcsk7, Pdcd6, Pde3b, Pde8a, Peds1, Pex5, Pex7, Pgm1, Pim3, Plekhb1, Pm20d1,
Poldip2, Polg, Ppif, Ppp1r15a, Ppp1r15b, Pptc7, Prlr, Prr16, Ptdss1, Pttg1ip, Pyurf, Qtrt2, R3hdm2, Rab5if, Rbfa, Rbl2, Rbm47, Rbpms2, Rcl1, Reep6, Rhot1, Rnf103, Scly, Scrn3, Sdhd,
Sdr9c7, Selenop, Sephs2, Sfxn1, Sfxn5, Shpk, Siah2, Sirt3, Slc10a1, Slc12a7, Slc25a20, Slc25a22, Slc25a23, Slc25a46, Slc25a5, Slc31a1, Slc38a2, Smarcc2, Smim12, Smoc1, Sod2, Spata2l, Spout1, St3gal3, Stard7,
Stk16, Stk35, Stx17, Sucla2, Suclg1, Supv3l1, Syce2, Sycp2l, Taf13, Tcn2, Tfam, Tiam2, Timm9, Tinagl1, Tmco1, Tmed5, Tmem129, Tmem183a, Tmem254, Tmx4, Tob2, Tom1, Tom1l1, Trak1, Trhde,
Tspan12, Ttpa, Tusc2, Txndc15, Txndc5, Ube2g1, Ube2j2, Ube2q2, Ubp1, Uchl5, Ugt3a1, Uqcrc2, Uqcrfs1, Uroc1, Usf2, Vdac1, Vwce, Wbp1l, Wdtc1, Wipi2, Xylb, Yaf2, Ypel5, Zcchc24, Zcwpw1,
Zdhhc6, Zdhhc9, Zfp385b

Set: GSE162276 4 V 0 ROSIGLITAZONE MOUSE
Study: GSE162276
